Organism: Homo sapiens
Source: Enrichr library RNAseq Automatic GEO Signatures Human
Set type: genes differentially expressed between conditions of a GEO RNA-seq study

Up-regulated or higher (250):
SLC26A4, SOCS1, SNPH, AC069368.3, CRACR2B, SQSTM1, CYP1B1, AP000349.1, RP11-613M10.8, RP11-958N24.2, PRCD, PER3, ACTA1, AC255361.1, RABGAP1, SLC67A1-AS, MMP13, ZCWPW2, S1PR3, GNRHR2P1, GATD3, RP11-958N24.1, CTD-2583A14.9, SORBS1, RP11-756A22.7,
MISP, PCDHGB2, CTD-3074O7.11, PNPLA1, SLC6A6, TENT5B, ADORA2A, GCLC, RP11-542C16.2, HPSE2, HHIPL1, BCRP2, WNT4, ACTG1P1, CTC-493P15.2, H2BC21, GFAP, FGF22, C9orf152, FNDC11, FOXA1, SESN3, SHC2, H2BC19P, OBSCN-AS1,
SLC20A1, MYT1, RP1-34B20.21, LRRC61, PELI2, MEMO1P1, NHLRC4, IMPDH1P10, SEC14L4, PIP5KL1, PCDHAC2, MUC2, SNED1, OSCAR, TSKU, DLG4, DDR1, ADAP1, BHLHE41, NPR2, AC096949.1, BRINP2, SHISA2, ODAD2, NHLH1,
STXBP1, TRIM8, KIF17, ZMIZ1, CH17-64J14.4, CDSN, RP11-178L8.4, MVB12B, DYSF, NRP1, PPARA, RTL6, ZCCHC2, CALHM3, SIRPB2, CHAC1, UNC5D, GRHL2, MAFG, ARHGAP26, CACNA2D2, AREG, TMEM170B, HES6, RP11-123K3.4,
BTBD8, RASA4B, SMIM11, HEATR4, UGT1A1, SLC6A13, GRAMD4, GCLM, BCL2L2-PABPN1, GGT7, GPRASP3, MSLN, NTSR1, FOXJ1, CSF1, GAB2, ADAMTS13, GRIN2C, GCOM1, UBE2F-SCLY, TNFRSF1A, CELF5, RUMY3, TFAP2C, TFAP2A,
AOC4P, ARHGAP4, CDH17, UBA7, ZNF467, NPHS2, RP11-443P15.2, C2, CCDC87, TMCC2, KCNF1, B3GNT3, LRIG1, ARHGEF16, SIM2, SP6, RP5-1021I20.4, TNFRSF8, TAPBPL, ZNF469, PIK3CB, LDLR, MYPOP, GRIN3B, CASTOR1,
COL4A5, RP11-723O4.6, AK8, RP4-576H24.4, AL049829.1, IRF2BPL, MGAM2, FADS3, TIPARP, BP-21201H5.1, SMIM1, IFIT1, IRF1, ASPDH, HIPK4, PCDH7, MBP, TSSK6, AC104532.2, TNFRSF10D, ATP2A1, DNAH10, C2CD2L, UNKL, MANSC4,
GUCY2C, MMP9, FAM178B, IHO1, TRIM16, DLX3, NDUFC2-KCTD14, SLC1A7, CCNJL, AP000349.2, ARHGAP6, AQP3, DIDO1, SLC36A2, CXXC5, MEIS3, TMEM37, CYS1, MLLT1, MGAT4A, CASKIN1, RAB5B, BMP4, ST3GAL4, CDC42EP3,
CXCR1, SYCP2, ACER2, ZFP57, EPHB4, SMN1, SORL1, AC090498.1, RP11-432B6.3, FTH1, STC2, LRP5, OSGIN1, SLC17A5, ABHD6, ARSJ, HMOX1, RSPH14, ADAM17, GSE1, DISP3, GOLGA6A, RP13-582O9.6, TP73, TRIM16L,
F10, SARM1, KLHL31, METTL15P1, NLRP3P1, AC026348.1, NHSL3, CEBPB, RP11-293I14.2, RP11-212D19.4, CYFIP2, MMP28, PROB1, RP11-449H3.3, CBX6, OR2A20P, RP11-496I2.5, TMEM38A, JUN, RARG, MN1, GAL3ST1, MUC5B, CTD-2319I12.10, ATE1OSP

Down-regulated or lower (250):
ABCG5, AC004231.7, ADAM32, ADAMTS14, ADGRF5, ALAS1, ANKRD18A, ANKRD30B, ANKRD36, ANXA1, ANXA2, AP000769.1, BCAS2, BCL2A1, BCL2L15, BIRC2, BNIP3, BOLA3, C1orf50, C3orf52, CALM2, CCDC144A, CCDC59, CCDC80, CD22,
CD59, CDK1, CEP55, CEP95, CFAP54, CFAP77, CGB2, CGB3, CGB5, CH17-39B16.1, CH17-5A7.1, CHMP4BP1, CIMIP2A, CLK1, COX16, COX20P1, COX7B, COXFA4, CTB-60B18.15, CTB-60B18.6, CXCL1, CXCL2, CXCL3, CXCR5, DCDC2,
DDX50P1, DHRS2, EGLN1, EIF1AXP1, EIF2S2P3, EIF4EP2, ESM1, F2RL2, FAM133CP, FAM153A, FAM153B, FERMT1, FEZ2, FH, FSAF1, GAGE1, GNAI3, GOLGA6L4, H2AZ1, HAO1, HAT1, HAUS7, HCN1, HEG1, HERC2P5,
HERC2P8, HLA-DQA1, HMGA2, HMGN2, HMGN3, HNRNPA1, HNRNPA1P33, HNRNPA2B1, HNRNPA3P6, HPRT1, IBA57, ID1, IGF1R, IL2RA, ITGB1BP1, ITGB3BP, IVL, KCNJ15, KCNV1, KDM3A, KIF20A, KLHL41, KRT34, KRTAP2-3, LAMA3,
LDHA, LDHAL6CP, LRP1B, LRP2BP, LSM3, MACIR, MAS1, MB21D2, MCMDC2, MICOS10, MLF1, MMP3, MREG, MRPL13, MRPL51, MT-CO2, MT-ND6, MT1X, MT2A, MTND1P23, MUC12, MYL6, NDUFA1, NDUFA12, NDUFB3,
NDUFS5, NEDD8, NFE2L3P1, NME1, NOPCHAP1, NPIPB3, NPIPB5, NRG4, ODC1, OMG, OPHN1, PBK, PCDHA7, PCLAF, PCNPP3, PDE6C, PDK1, PET100, PGAM1, PGK1, PKD1P5, PLCB2, PMEPA1, POMP, PPARD,
PPIA, PPIL3, PPP1R14BP3, PPP3CC, PSG11, PSMC3IP, PYROXD1, RAB5CP1, RGS2, RHCG, RIMKLB, RNASEH1, RP11-1280N14.3, RP11-15J10.8, RP11-174O3.3, RP11-231C14.4, RP11-309L24.6, RP11-321N4.5, RP11-402K9.1, RP11-452N17.1, RP11-533K9.3, RP11-536C10.3, RP11-618P17.4, RP11-678L1.1, RP11-724O16.1,
RP11-749H20.3, RP11-83A24.1, RP11-87C12.2, RP11-95M15.2, RP3-342P20.2, RP5-864K19.6, RPA3, RPA4, RPL12P8, RPL22L1, RPL5P9, RPS6P25, SCNN1G, SDHAF3, SEM1, SERPINB7, SHANK3, SKA2, SLA2, SLC16A4, SLC16A9, SLC30A1, SLC39A5, SLIRP, SMC1B,
SMIM11B, SMTN, SNRNP25, SNRPA1, SNRPD2, SNRPEP4, SNRPF, SNRPG, SNURF, SOD1, SPINK6, SPP2, SRSF3, SSBP1, TEX14BP, TFRC, TGDS, TGFBI, TM4SF19, TMA7, TMEM14A, TMSB10, TMSB4X, TOMM7, TPI1,
TPM3, TPRKB, TRA2A, TRIM22, TRNAU1AP, TUBA1B, TUBA3E, TXNIP, UAP1, UBE2T, UQCRH, VMA12, VSTM4, WNK3, XAF1, XCL1, ZACN, ZNF160, ZNF25, ZNF30, ZNF586, ZNF823, ZNF93, ZNG1F, ZRSR2P1

Gene list: Hemopexin Blocks Heme G-Quadruplex GSE139091 1
Study: GSE139091
